Gene set: CPC014 VCAP 6H-BRD-K01436366-10.0
Species: Homo sapiens
Database: Enrichr library LINCS L1000 Chem Pert
Set type: genes differentially expressed after treatment with a drug or compound
Resource: https://clue.io/

Up-regulated or higher (139):
- AASS (aminoadipate-semialdehyde synthase)
- ABL1 (ABL proto-oncogene 1, non-receptor tyrosine kinase)
- ACAA2 (acetyl-CoA acyltransferase 2)
- ADAM17 (ADAM metallopeptidase domain 17)
- AHCYL2 (adenosylhomocysteinase like 2)
- ALAS1 (5'-aminolevulinate synthase 1)
- AMDHD2 (amidohydrolase domain containing 2)
- APMAP (adipocyte plasma membrane associated protein)
- APOE (apolipoprotein E)
- APPBP2 (amyloid beta precursor protein binding protein 2)
- ARHGAP28 (Rho GTPase activating protein 28)
- ARHGAP35 (Rho GTPase activating protein 35)
- ARID1A (AT-rich interaction domain 1A)
- ATP2B1 (ATPase plasma membrane Ca2+ transporting 1)
- ATP2B2 (ATPase plasma membrane Ca2+ transporting 2)
- ATXN2L (ataxin 2 like)
- AURKA (aurora kinase A)
- BBIP1 (BBSome interacting protein 1)
- BCL7C (BAF chromatin remodeling complex subunit BCL7C)
- BEST2 (bestrophin 2)
- BFSP2 (beaded filament structural protein 2)
- BLTP1 (bridge-like lipid transfer protein family member 1)
- C1orf116 (chromosome 1 open reading frame 116)
- C1QA (complement C1q A chain)
- C1QB (complement C1q B chain)
- C6orf62 (chromosome 6 open reading frame 62)
- CA12 (carbonic anhydrase 12)
- CACNA1B (calcium voltage-gated channel subunit alpha1 B)
- CACNB2 (calcium voltage-gated channel auxiliary subunit beta 2)
- CALCRL (calcitonin receptor like receptor)
- CALD1 (caldesmon 1)
- CASQ2 (calsequestrin 2)
- CCKBR (cholecystokinin B receptor)
- CCL18 (C-C motif chemokine ligand 18)
- CCND2 (cyclin D2)
- CD2BP2 (CD2 cytoplasmic tail binding protein 2)
- CDC14B (cell division cycle 14B)
- CDK2 (cyclin dependent kinase 2)
- CDO1 (cysteine dioxygenase type 1)
- CEP104 (centrosomal protein 104)
- CFH (complement factor H)
- CHMP6 (charged multivesicular body protein 6)
- CHRDL1 (chordin like 1)
- CIZ1 (CDKN1A interacting zinc finger protein 1)
- CLASP2 (cytoplasmic linker associated protein 2)
- CLTA (clathrin light chain A)
- COL18A1 (collagen type XVIII alpha 1 chain)
- COPZ1 (coat protein complex I subunit zeta 1)
- CRISP1 (cysteine rich secretory protein 1)
- CSNK2A1 (casein kinase 2 alpha 1)
- DCAF11 (DDB1 and CUL4 associated factor 11)
- DCLK1 (doublecortin like kinase 1)
- DDX28 (DEAD-box helicase 28)
- DICER1 (dicer 1, ribonuclease III)
- DNAH6 (dynein axonemal heavy chain 6)
- DPM2 (dolichyl-phosphate mannosyltransferase subunit 2, regulatory)
- DPM3 (dolichyl-phosphate mannosyltransferase subunit 3, regulatory)
- DYRK2 (dual specificity tyrosine phosphorylation regulated kinase 2)
- DYSF (dysferlin)
- EGFR (epidermal growth factor receptor)
- EIF2B3 (eukaryotic translation initiation factor 2B subunit gamma)
- EIF4EBP2 (eukaryotic translation initiation factor 4E binding protein 2)
- ELP4 (elongator acetyltransferase complex subunit 4)
- EMG1 (EMG1 N1-specific pseudouridine methyltransferase)
- ENPP1 (ectonucleotide pyrophosphatase/phosphodiesterase 1)
- EPS8L1 (EPS8 signaling adaptor L1)
- FOXC2 (forkhead box C2)
- FRS2 (fibroblast growth factor receptor substrate 2)
- GCFC2 (GC-rich sequence DNA-binding factor 2)
- GDF10 (growth differentiation factor 10)
- GHR (growth hormone receptor)
- GLUD1 (glutamate dehydrogenase 1)
- GNAI3 (G protein subunit alpha i3)
- GNB5 (G protein subunit beta 5)
- GNG12 (G protein subunit gamma 12)
- GOLGA1 (golgin A1)
- GTF2E2 (general transcription factor IIE subunit 2)
- GZMH (granzyme H)
- H2BC4 (H2B clustered histone 4)
- HADHA (hydroxyacyl-CoA dehydrogenase trifunctional multienzyme complex subunit alpha)
- HES1 (hes family bHLH transcription factor 1)
- HIGD1B (HIG1 hypoxia inducible domain family member 1B)
- HK2 (hexokinase 2)
- HLA-DMA (major histocompatibility complex, class II, DM alpha)
- HLA-DRA (major histocompatibility complex, class II, DR alpha)
- HSPH1 (heat shock protein family H (Hsp110) member 1)
- HTR2C (5-hydroxytryptamine receptor 2C)
- HTR3A (5-hydroxytryptamine receptor 3A)
- HTR5A (5-hydroxytryptamine receptor 5A)
- IDH2 (isocitrate dehydrogenase (NADP(+)) 2)
- IDH3B (isocitrate dehydrogenase (NAD(+)) 3 non-catalytic subunit beta)
- IGFBP1 (insulin like growth factor binding protein 1)
- IGFBP2 (insulin like growth factor binding protein 2)
- INKA2 (inka box actin regulator 2)
- ITCH (itchy E3 ubiquitin protein ligase)
- KCND3 (potassium voltage-gated channel subfamily D member 3)
- KCNS3 (potassium voltage-gated channel modifier subfamily S member 3)
- KIF15 (kinesin family member 15)
- LAMA1 (laminin subunit alpha 1)
- LHCGR (luteinizing hormone/choriogonadotropin receptor)
- LOXL3 (lysyl oxidase like 3)
- MIS18A (MIS18 kinetochore protein A)
- NFKBIE (NFKB inhibitor epsilon)
- NOTCH1 (notch receptor 1)
- NOX4 (NADPH oxidase 4)
- ODR4 (odr-4 GPCR localization factor homolog)
- P4HA2 (prolyl 4-hydroxylase subunit alpha 2)
- PAGR1 (PAXIP1 associated glutamate rich protein 1)
- PATJ (PATJ crumbs cell polarity complex component)
- PDIA6 (protein disulfide isomerase family A member 6)
- PLPBP (pyridoxal phosphate binding protein)
- PNP (purine nucleoside phosphorylase)
- PTPRF (protein tyrosine phosphatase receptor type F)
- RAB3GAP2 (RAB3 GTPase activating non-catalytic protein subunit 2)
- RAD50 (RAD50 double strand break repair protein)
- RASL12 (RAS like family 12)
- SERPINA6 (serpin family A member 6)
- SIRT3 (sirtuin 3)
- SMYD3 (SET and MYND domain containing 3)
- SORBS3 (sorbin and SH3 domain containing 3)
- SPAG7 (sperm associated antigen 7)
- STUM (stum, mechanosensory transduction mediator homolog)
- SZRD1 (SUZ RNA binding domain containing 1)
- TAF1A (TATA-box binding protein associated factor, RNA polymerase I subunit A)
- TAF4 (TATA-box binding protein associated factor 4)
- TAF7L (TATA-box binding protein associated factor 7 like)
- TAX1BP1 (Tax1 binding protein 1)
- TBC1D9B (TBC1 domain family member 9B)
- TCP11L1 (t-complex 11 like 1)
- TM4SF1 (transmembrane 4 L six family member 1)
- TMEM230 (transmembrane protein 230)
- USP1 (ubiquitin specific peptidase 1)
- VWA7 (von Willebrand factor A domain containing 7)
- WASHC3 (WASH complex subunit 3)
- WFDC8 (WAP four-disulfide core domain 8)
- WWC2 (WW and C2 domain containing 2)
- ZNF586 (zinc finger protein 586)
- ZNF862 (zinc finger protein 862)
- ZNF91 (zinc finger protein 91)

Down-regulated or lower (91):
ACHE ACSBG1 ACSL5 ACVR1B AKR7A3 AKT1 AKTIP ALDH6A1 AP2S1 ARHGAP15 ARHGAP33 ASPHD1 ATOX1 ATP2A3 AURKA AZI2 BABAM2 BAZ2A BBIP1 BCKDK BCL10 BCLAF1 BGN CALU CASP3
CCNH CD6 CEMP1 CHD3 CHRNA4 CLINT1 CLSPN CNOT8 COMT COPB2 CREB1 CROCC CROCCP3 CRYZ CSPG5 DENR DGKA DIMT1 DMAC2L DNAH3 DSP ELK4 ENAH EVA1B FBXO11
FERMT2 GATA3 GNA11 GNL3L GPER1 GPR161 GPR65 GRIN1 HES1 HLA-DRA HNRNPH2 HNRNPH3 IFI44L IFRD1 KARS1 KCNK15 MACF1 MVB12B NPC1 NR5A2 NUP210 PDE4DIP PIGB PROS1 PTPRK
PYROXD1 RBM6 RECK RFX5 SHB SMNDC1 SPATA6 SPTAN1 STC1 TAFAZZIN TMEM94 TRAPPC6A ULK2 VAMP3 VPS72 ZNF451
